Organism: Rattus norvegicus
Source: Enrichr library DrugMatrix
Set type: genes differentially expressed in rat or human cells and tissues after a compound
Resource: https://ntp.niehs.nih.gov/drugmatrix/

Up-regulated or higher (305):
Aadac, Abcb11, Abhd14b, Acsm2, Acyp1, Adi1, Adss2, Auh, Akr1a1, Akr1d1, Akr7a3, Alad, Apoa1, Apoa2, Apoa5, Apoe, Araf, Arf4, Arg1, Atp5f1c, Atp5f1d, Atp5mc1, Atp5pb, Atp5po, Atp6v0b,
Atp6v1f, Avpr1a, Bcap31, Bcas2, Bkgd, Bsg, Btf3, C13h1orf115, C18h18orf32, C1h19orf12, C1qbp, C9, Calm2, Calm3, Carhsp1, Cavin3, Ccl6, Cd8b, Cdc50a, Cdh1, Cela1, Cfl1, Cib1, Cideb, Cisd1,
Clpx, Comt, Cope, Cops9, Cox5a, Cpt1a, Creg1, Cth, Cxxc5, Cyb5a, Cycs, Cyp1a2, Cyp2c11, Cyp2c22, Cyp2c6, Cyp4f6, Cyp51, Cyp7a1, Dcxr, Ddx27, Decr1, Dennd5a, Depp1, Dnaja2, Dnajc3,
Dpys, Dusp7, Eef1b2, Eef2, Ei24, Eif2s2, Eif3g, Eif4ebp1, Emc3, Ephx1, Ephx2, Erlin1, Erp29, Esd, Fabp2, Farsb, Fbxo9, Fkbp11, Fmo1, Fmo5, G6pc1, Gadd45gip1, Gamt, Gars1, Gbe1,
Gckr, Gclm, Glyatl2, Gnpnat1, Gprc5c, Gpx3, Grpel1, Gspt1, Gstm1, Gsta3, Gstt1, Gstt3, Hadh, Hibadh, Hnrnpk, Hpn, Hprt1, Hsd17b2, Hspe1, Ibsp, Insig2, Insyn1, Kdelr1, Khk, Kmt2b, Kynu,
Lamtor1, Lamtor2, Larp4b, Ldha, Ldhal1, LOC100125365, LOC120101643, LOC120102456, LOC685548, Lypla2, Mag, Mal2, Manf, Mbl1, Mdh2, Mfn2, Mgat3, Mgmt, Micos10, Mif, Mpc1, Mrpl15, Mrpl17, Mrpl21, Mrpl42,
Mrpl43, Mrpl53, Mrps16, Mrps25, Mrps33, Mrps35, Mrps7, Mterf4, Myh9, Ncln, Ndufa10l1, Ndufa5, Ndufaf8, Ndufb11, Ndufb5, Ndufb8, Ndufs2, Ninj1, Nipsnap3a, Nme1, Nme2, Nptxr, Nrep, Nubp1, Pabir1,
Pacc1, Parp16, Pcbp1, Pccb, Pck1, Pdcd6ip, Pdlim1, Pemt, Perp, Pfdn1, Pfdn5, Pgam1, Pigr, Pklr, Plbd2, Plg, Pnrc1, Polr1h, Pop5, Ppa1, Ppdpf, Ppp1ca, Prcc, Prdx1, Prdx4,
Proc, Psat1, Psma1, Psma4, Psma5, Psma6, Psmb10, Psmb3, Psmb7, Psmc5, Psmd3, Psmd4, Psme1, Psme2, Psph, Ptpa, Pyroxd2, Rab11a, Rab5if, Rad23b, Ran, Rbis, Rbp1, Rdh16, Reep6,
RGD1309362, RGD1561181, RGD1563521, RGD1565157, Rnasek, Rnf5, Rpl10a, Rpl32, Rpl39, Rps10, Rps11, Rps15, Rps17, Rps19, Rps20, Rps8, Rtl8a, S100a16, Sar1b, Sdf2l1, Sdhb, Sec11a, Selenof, Sephs2, Serpina10,
Serpina3c, Sert1, Shfl, Slc10a1, Slc22a1, Slc66a2, Smad5, Smim14, Snrpb, Snx3, Sod1, Sparc, Spp2, Srm, Ssr2, Stbd1, Stmp1, Sub1, SULT1C1, Sult1e1, Sult2a1, Sumo3, Tars1, Tbca, Tent2,
Timm23, Tln1, Tmem11, Tmem205, Tmem256, Tmem53, Tnfrsf9, Tpt1, Trappc1, Tsku, Ttc1, Tubb4b, Txn1, Uba2, Ube2v2, Ubl3, Ubxn6, Ugdh, Ugp2, Uqcc2, Usp5, Vdac3, Vkorc1, Vps29, Vtn,
Wbp2, Wdr18, Wfdc2, Ywhah

Down-regulated or lower (295):
A2m, Aadat, Abcc6, Abi1, Acaa1b, Acad8, Acadm, Acads, Acadvl, Acat1, Acox1, Acsl1, Acsl4, Adh1c, Adhfe1, Adora3, Adtrp, Ahcy, Akr1c14, Akr1c3, Alb, Alcam, Aldh3a2, Aldh6a1, Amacr,
Anapc11, Ang, Arap1, As3mt, Asgr1, Asic3, Aspg, Tat, Atp5mc3, Atp5mf, Azgp1, Baat, Bckdhb, Bpnt1, C1s, C3, C4bpa, C5h1orf50, Ca3, Cad, Ccdc47, Cd302, Cd36, Cd74, Cdo1,
Cebpa, Ces1c, Ces1e, Cfi, Churc1, Clec4a3, Clk4, Clu, Cnot8, Coq9, Cox17, Cox7b, Cp, Cpb2, Cpn1, Crot, Csad, Ctss, Cxcl12, Cyp2e1, Cyp3a18, Cyp3a23-3a1, Dars1, Ddc, Dgat2,
Diaph1, Dmgdh, Uox, Dpyd, Dstn, Dus1l, Dusp2, Ebp, Echs1, Eci3, Ehhadh, Eif5, Emc10, Enpp3, Etf1, Etfb, F10, Fabp1, Fabp7, Fads1, Fahd2a, Fbxw5, Fcna, Fetub, Fgb,
Fgf9, Fh, Fmo3, Ftcd, Furin, G0s2, Gc, Ghdc, Gjb1, Gjd2, Glod5, Gls2, Glul, Gnmt, Gorasp1, Gpha2, Grhpr, Gsta2, Haao, Hacl1, Hadhb, Hal, Hao2, Hebp1, Hmga2,
Hmgcr, Hmgcs1, Hnrnpm, Hp, Hrg, Hsd17b10, Hsd17b12, Hsd17b6, Hspa5, Hspa8, Htra1, Iah1, Idi1, Ier2, Ifrd1, Inhbe, Ip6k1, Isca2, Itih4, Itm2c, Jtb, Kat2b, Katnbl1, Kcna2, Klf9,
Klkb1, Kmo, Lage3, Lamp1, Lias, Lipc, Lmbrd1, Lypla1, Map2k5, Mat1a, Mfsd2a, Mgat2, Mgat4b, Mgst1, Mrfap1, Mst1, Mtarc2, Myd88, Nae1, Napa, Ndfip1, Nedd8, Nfe2l2, Nit2, Nlgn2,
Npm1, Nrbp2, Nt5e, Nudt4, Nudt7, Oaf, P4hb, Pah, Pcyt2, Pdia3, Pgap6, Pgk1, Pgrmc1, Phb2, Phpt1, Plau, Plcg1, Plk2, Pmpca, Pon1, Popdc2, Ppcs, Ppp1r3c, Ppp4r3a, Prkd3,
Prodh1, Prodh2, Prph, Psmd2, Psme4, Psmg1, Pttg1ip, Puf60, Pxmp2, Rab17, Rab29, Rai14, Rbbp7, Rbm8a, Rdh7, Retsat, RGD1564906, Rida, Rnase4, Rnaset2, Rnf130, Rpl10, Rpl12, Rpl18, Rpl6,
Rps6, Rrp7a, RT1-Da, RT1-DMb, S100b, S100g, Sc5d, Sdc2, Sdcbp, Sds, Selenop, Serf2, Serp1, Serpina3m, Serping1, Shmt2, Slc16a1, Slc22a18, Slc25a10, Slc25a25, Slc25a3, Slc25a30, Slc26a8, Slc27a2, Slc37a4,
Slc38a3, Slco1a1, Slco2b1, Snrnp25, Snx2, Sparcl1, Srd5a1, St3gal6, Stac3, Stard10, Suclg1, Sult1a1, Swi5, Tacr1, Tfam, Timm10, Timm13, Timm8a1, Tln2, Tm4sf4, Tm9sf2, Tmbim6, Tmed7, Tmed9, Tmem150a,
Tmem176a, Tollip, Tsc22d1, Tst, Ttn, Txnip, Ubqln1, Ugt2b15, Upb1, Uqcrc2, Uqcrh, Urah, Use1, Vps51, Wbp11, Wbp1l, Zfp260, Zfp36l1, Zfp469, Zfp638

Gene list: Altretamine-40 mg/kg in Corn Oil-Rat-Liver-1d
